AB-02-CF97_1uM
Homo sapiens, Harmonizome dataset NIBR DRUG-seq U2OS MoA Box Gene Expression Profiles

Dose=1uM, CaCCinh-A01, Calcium activated chloride channel 1 inhibitor targeting ANO1 (Novartis, 2898877)

Link: https://pubchem.ncbi.nlm.nih.gov/compound/2898877
Set type: drug perturbation
Association: gene-drug perturbation associations by differential expression of gene following drug perturbation
Measurement: gene expression by RNA-seq

Increased expression (8):
TIMM8B, MYL2, RPS18, MYL6, RPS15, LSM7, RPLP2, RPL18A

Decreased expression (1):
CASP4
